# BC-56-CP81_10uM (part 1 of 2)

Organism: Homo sapiens
Source: Harmonizome dataset NIBR DRUG-seq U2OS MoA Box Gene Expression Profiles
Set type: drug perturbation
Association: gene-drug perturbation associations by differential expression of gene following drug perturbation
Measurement: gene expression by RNA-seq

Dose=10uM, Adefovir Dipivoxil (Novartis, 60871)

Increased expression (546):
RPS15, KISS1, C19orf81, FXYD5, NDUFV1, NPDC1, LINC02762, ELOB, ENKD1, IFI27L2, MZT2A, TNNT1, MIB2, RNASEK, CCND3, P4HB, AP2S1, RPL35, CSRP1, KRT17, POLR2I, PHLDA2, TMEM54, C5orf46, SYCE1L,
EEF1A2, RPL28, NUDT1, FAM50A, FIBCD1, MZT2B, C1QL1, RPL36, RPL37A, NDUFB7, FAAP20, HAPLN3, RPL18A, BCL7C, SEC61A1, SMPD1, CCDC63, NSUN5, PCSK1N, GSDMD, RPL29, C19orf33, GAA, HMGA1, FHOD1,
TSTD1, SCO2, SLC25A39, TPM2, RPS19BP1, PITPNM1, ATAD3A, UBL7, OBSL1, ABHD14B, TNNI3, SELENON, MRPL23, CST3, RPS5, MYL9, BRAT1, GRINA, MYBL2, PDLIM4, MAP2K2, CNN1, TFPT, PLEC, SDC1,
MDK, ZYX, SNF8, PCED1A, CIB1, PLXNB2, TIMM17B, PNPLA6, ACYP2, TIMP1, PPDPF, S100A2, CHPF, SEMA7A, STK32C, SLC26A6, CTSD, INO80E, CDC42EP1, RPS27, TOMM40, CLU, IMMP2L, P4HTM, EHBP1L1,
PSMC3, NSMF, LCE1C, CLTB, ISG15, GDF15, CDT1, ARID5A, RPS19, MRPL41, SPATC1L, MPST, GAPDH, KIFC3, EGLN2, NT5C3B, NUPR1, MYL2, INTS1, GUSB, EIF5AL1, PRDX2, TMUB1, METTL26, CD81,
ITPKA, DDRGK1, CDPF1, RABAC1, KRT7, SLC52A2, INKA2, TLE5, PPIB, SIRT2, QSOX1, STON1, LRP3, COX6B1, UPP1, PLEKHM2, DDAH2, MESP1, DPP7, ABTB1, TRPM2, LY6E, MAP7D1, IL23A, POMZP3,
REXO1, VTA1, PQBP1, ELOF1, SHARPIN, CCDC124, NOP53, SCAND1, TSSC4, RPL8, TRAPPC3, ZDHHC1, CENPX, THY1, RPLP2, LTBP4, AP2A1, TNIP1, ZNF853, DMKN, MRPL4, HMOX2, SCAMP3, CCNE1, HRAS,
CSAG3, HSD17B1, ATP5F1D, PHPT1, TUSC2, LGALS7B, GOLT1A, CPLX2, PTGES3L-AARSD1, SCYL1, CDC34, RPL18, COMMD4, ETNK2, RPL36A-HNRNPH2, BLVRB, CKB, ATP6V0B, EML3, FAM167B, SSR4, VAT1, SELENOW, CGB3, FLNA,
IGFBP6, DERL1, PSKH1, ACAP1, TMEM238, ANKRD13B, PRR5, INF2, JOSD2, LMF2, TWF2, MFGE8, SACK1H, GSTP1, RFNG, TMEM160, RPS11, ELOVL1, NCAPH2, COPE, FRMD6, ENG, PTCD1, ECH1, AK1,
RANGAP1, DRC4, MRPS25, LSM7, LTBP3, IRAK1, NDUFA13, SLC22A17, EMP3, ANKRD13D, AKAP8L, VGF, OLAH, LYPLA2, SPNS1, TECR, TAGLN, WWOX, FKBP8, MIIP, EIF4EBP1, CHMP6, VSTM1, PIGT, UBA52,
SLC4A11, IER3, FBXW5, BBC3, PIDD1, B3GAT3, TMSB10, PRRX2, TEAD4, PGLS, PLEKHJ1, SHISA4, PIGQ, CLPSL2, FBXL19, HSD17B10, DNLZ, MYL6B, MRPL14, AEBP1, PANX2, SLC48A1, IL18, AGPAT2, CGB8,
RNF25, TELO2, AURKAIP1, LAGE3, CYBC1, SPHK1, CD320, CKLF, MAD2L2, NECTIN2, RHBDD3, SSBP4, RYR1, RHOC, RNPEPL1, NINJ1, QTGAL, KCNG1, TRABD, SERTAD1, CHCHD6, DLGAP4, SLC12A9, ATAD3B, RAD9A,
SSNA1, UBTD1, ABHD5, B4GALT2, MMP9, PHKG2, FSD1, RANGRF, P3H1, AKT1S1, YAE1, CCDC174, SCRIB, PRAF2, UCK1, PEX14, GPX3, CABIN1, BIRC2, NDUFS8, RPS14, ZNF593, COL6A2, RALY, PFDN6,
AP1M1, SHISA5, WDR46, PRKD2, AUP1, RBP1, TREX1, FLAD1, FAM174C, GUK1, RANBP3, SEPTIN5, BUD31, CNPY3, TSPO, MYO1E, PICK1, RCE1, LY6K, STMN3, SUGCT, PSMB8, C11orf24, SAC3D1, CNFN,
ADAMTS12, C12orf57, ARFIP2, AGBL5, CLN6, C19orf25, CLMB, CRTC1, LSR, MRPL46, CEP131, OST4, ISOC2, NDUFA9, PLOD3, SIPA1, GPR137, MRPL30, NBEAL2, IFITM3, DSE, ECD, SPTBN4, GALK1, MAP3K11,
RIN2, PTPRN, SH3BP1, FBLN1, RHBDD2, PCOLCE, PPM1N, SEZ6L2, PDE6G, OSBP2, RPL35A, F12, SBSN, STARD10, RPS6KB2, EMD, PCYT2, CSTB, HGH1, DCDC2C, ADAP1, NPLOC4, SERPINB6, ECHS1, CALR,
MARCO, FAM20C, HGS, MON1A, SHKBP1, SORBS3, LGALS3BP, CARMIL2, SPATA20, MICALL2, CLDND2, THAP7, DGAT1, GPX4, EPN1, NNMT, DGCR6L, ADGRB1, TP53I13, DPM3, ACVR1B, IPO13, ZFYVE19, ING5, RFC2,
PPP6R1, CGB7, SAA2, C1D, LUZP1, INSL4, SERINC2, FAU, RUNDC3A, PACSIN3, RCN3, ZNF358, GMPPA, SPIRE2, EXOSC4, TSPAN17, DOHH, MCRIP2, R3HCC1, MAST2, RABL6, NFKBIE, DNAJB2, HOMER3, SLC12A4,
ZDHHC18, DHRS11, WDR90, NRGN, ROMO1, BRI3BP, DAPK3, PDZD2, RGMA, EBF4, EFEMP2, CDC37, ATOX1, COQ9, MUC12, RIMS4, TSPAN4, BAD, ITGA3, SELENOO, YIPF2, NPRL3, CACNA1A, MGRN1, BEAN1,
DGAT2, MFSD2B, HADHA, BMP1, CPA5, FAM234A, ARSA, SSH3, CAMK1, SGTA, NAP1L4, OLFM1, PGM5, TRIM54, NUDT8, TGM1, TPGS1, NCAPG, REEP2, SIGMAR1, GPRC5C, GDPD5, SRMS, RPS21, KRT18,
DYM, LSM10, ETF1, HBEGF, APOBEC3C, CRYAB, FSCN1, FDXR, NOSIP, PPP5C, NPPB, KIF26A, PDE4A, SH3GL1, RHOT2, TCF15, TAPBP, SDC4, PCBP4, FKBP2, ENDOV, PLCG1, GTF3C5, RPUSD3, ZNF417,
NADSYN1, CDH24, GNL1, GIT1, LAPTM5, C19orf53, FAM120C, CUL9, ANKRD23, TMOD1, ACTN4, WASHC1, ZDHHC24, CD72, CLCN7, SELENOM, TRIM3, GPC1, TONSL, EPOP, ADRM1

Decreased expression (3083):
DHRS2 ADNP2 TTF2 CNN3 SPG21 MAEA NONO GLS2 SYNCRIP ILF2 HDAC2 UBE2E3 TRA2B NDUFV2 CIAO2A FOXD1 PPP4R1 ARPC5 RAP2B ANXA2 OIP5 WAC CENPF BOD1 CFL2
CELF1 DUT YBX1 CNOT7 RAB10 POLR1A UBE2D2 CBX3 ZNF664 PAPSS1 MAGEA3 CDK2AP1 MCCC2 LIN7C PRDX3 TFRC EIF4A2 PTS PYURF KPNA2 ERBIN IRF2BP2 HNRNPA2B1 C12orf75 HNRNPD
MAP3K4 VIM NCK2 SGPL1 TPT1 TWNK PTK2 ERC2 YBX3 PGK1 CHCHD2 PSMD7 PPP2CB RCOR3 TMSB4X SNX5 SLC25A32 RNF34 MTHFD2 MBD5 KIF18B RRAS2 TAF13 CDCA2 EEF1A1
WRNIP1 CHMP1B DDX56 FXN ORMDL2 HNRNPC TM9SF4 HNRNPF C11orf58 CDC42EP3 PCLAF ARL3 RTN4 CYB5B CD164 APEX1 NACA CPA4 SPPL3 PTDSS1 FAM177A1 GTF3C4 KLC1 HNRNPM SIN3A
YWHAQ C5orf24 ZNF655 NPM1 ATP5F1A XPO5 HSBP1 CDV3 CRADD SOX9 SFPQ RANBP1 AKT3 XPO1 DAZAP2 MRPS27 SLC39A14 SAP130 SCD SRPX ARF6 UNKL PCID2 FN3KRP TUSC1
SIKE1 KIF3B TUBA1C SFT2D1 HNRNPH3 SERPINE2 RPP30 KRT10 EEF1E1 DNAJC5 FBXO9 KCNH8 CCDC32 DVL2 FSTL1 PTCD3 FJX1 TUBA1A DENR RUFY1 TMEM14C GORASP2 MAGEA4 CNIH1 NFIB
RAN OXSR1 IFT52 METTL23 LIMS1 NBR1 ESPL1 IPO7 KPNA6 SLC25A21 DNMT1 HNRNPDL CDC25B ARL6IP1 UBAP2 CHD1L CYTH3 DDX6 TRIM44 KIF5B ORC6 ZBTB25 HNRNPH1 ANXA7 MELK
STARD3NL KTN1 U2SURP SVBP RNF7 HERPUD1 RRAD EDEM1 PRKAR2A FAM120AOS FLOT1 ELAVL1 AURKA SPCS1 CANX ZNF395 TPM1 TUBB PPP4R3A ZFP64 BLMH TRIP13 PTMA SLBP COPS2
DDX18 HMGB3 CORO1C FAF2 S100PBP CALM2 WDR45B ATP5MC3 GJD3 SNRPG GPC4 TMEM167A PIP5K1A SETD2 SRGAP2 MSL3 DUSP12 CKS2 EBPL HNRNPA1 DCAF12 CD9 STAMBP INPP4A JTB
ATG12 URGCP-MRPS24 TMEM123 NSD2 GPBP1 EMC4 RHOA GNG5 PET117 TMED10 RBFOX2 METAP2 SMAD3 KIF20A TMEM126A UXT HSP90AA1 TRRAP PUM1 PRPSAP2 UBE2Q1 PAIP2 CTNND1 METTL4 GTPBP2
AKIRIN1 TPGS2 HBP1 RRAGA GID8 MPC2 COBL HCFC1 SRSF3 ASAP1 ENY2 TARDBP DYNLT1 PITPNB CAV1 PDZD11 COMMD3 LOC102724023 IGFBP5 KIF11 STRBP NCAPD2 NUP54 MAPK1IP1L CMPK1
SMAP1 KPNA4 CYSTM1 ERH GTF2A2 COPS8 RBBP6 CCT4 CISD1 ACKR3 KIF2C PHF1 SEC61B STIL TCTN3 USP21 CEBPG PTBP3 RAB1A HSPA1A SRSF9 USP22 AP1G1 TUBA1B RPRD1B
TIPE1 TIMM23 HSPA8 COA6 ANAPC16 TCP11L1 IST1 ANAPC7 SMNDC1 S100A10 CYTL1 PDPR ZNF410 SMIM10L1 COA4 AGO2 OTULIN CCT5 ELMO2 STX3 GINS2 DCTN6 MCM3 ZCCHC3 YME1L1
UBA2 DNAJA3 DNAJC15 OAT REEP5 UBE2D3 NOLC1 SERTAD4 ANLN MRPL48 RPL22L1 ZBTB35 ENOPH1 NDUFS1 KLHL12 SLC25A5 MAGEB2 ZNF185 CALCOCO2 CDKN3 PGRMC1 TCP1 ZMIZ1 EIF3M SMARCC1
TXN2 TRIP12 BMPR2 PSMD9 NIPSNAP2 YAP1 TPD52 OGA ATF6 DPH3 NOTCH2NLC MAGEA8 PCBP1 WASHC5 TGIF1 CLTA ESCO2 CALD1 SRSF7 HSP90AB1 EPB41L2 MORF4L1 MARCKSL1 PABPC4 BPTF
MORF4L2 DPH5 TMX2 DBNL SNAPIN PSMA3 MAPRE2 SRSF1 CCNG1 DOLPP1 SOD2 FNBP4 RTF2 BCL10 EIF3D VAPA NCOA3 STAT3 G3BP1 CDCA3 MAGEA12 ZFAND5 CCT6A XRN2 MFAP1
KLF13 HIKESHI SMARCC2 COG8 RHOBTB3 CLIP4 CREB1 TULP4 BTN3A3 KIF20B HMGN3 SKA2 GHITM ARMC1 DAND5 NCKAP1 ACO1 MSMO1 PSMB4 SQLE LAMP2 HOXB3 SACK1D GADD45B RAB7A
CNBP HIRA CEP55 SPATS2L ZNF451 ATRX SLC25A3 ALAD CISD2 LAMTOR5 WEE1 SRRD PTAR1 PSMA7 HNRNPAB SUMO2 PLAA MATR3 CCNK SMYD2 RAP1A TM7SF3 BNIP3 RPS7 MAPK7
GNPTAB HINT3 GCLM GNPDA1 ATMIN PHLDA1 USP39 PIAS3 GNA12 SRSF10 WDR73 RNF11 AGPS YY1 SPECC1 SAV1 SRRM5 LSM1 EIF5 MPLKIP DPF2 RNASE1 DENND5A DYNLT3 CLIC4
NRIP3 GLRX5 TMEM245 EDN2 BEX3 ZFP41 SMURF1 NEK2 KIAA0232 LGMN SF3A1 TSPAN6 SRSF2 PKN2 TCF7L2 PUM2 MIMS1 TJP1 BRD9 QKI SEC22C MRPL51 HDGF FBXO7 TOMM22
GTPBP4 METTL1 ARID1A CMC1 ACACA PCLO DCUN1D1 PCBP2 NIN FRMD5 RPL23A CDC20 ATP11B HSPD1 ADORA2B WWC2 NPR2 CLCN3 SDCBP RNFT2 CERS6 RAB21 MFF HINT1 RPL6
ODF2 STMN1 ATL3 SF3B3 TBPL1 NFKB1 CCDC50 TMEM41B POLR3E CDC42 ACSL3 CAPN2 JARID2 AP3S1 ERO1A SEH1L TXNRD1 IDS PDCD6IP DDX5 TMEM203 COX11 PLEKHG3 MYH10 FADD
MCMBP NUCKS1 RBM22 ARLN MCM6 ZBTB22 EZH2 PSMA1 CUL4A MTHFD1L SDHAF3 ATP6V1A RNF8 CAPZA1 RASGRF1 TP53BP1 DYNC1H1 TALDO1 LIX1L TAF7 SNAP23 PSAT1 TMEM98 TUT4 CDR2
HUWE1 IER5 CCNA2 KANSL2 HSPA9 NREP TICRR THOC6 SLC41A3 ILF3 PTPRJ PAPOLA SMC4 TATDN1 RAB14 DNAJA1 CAMTA1 TFG JPT2 DPY30 MIOS LDHA ALS2 POLR2K NR2F2
LRRC57 PPP2R5D ITSN1 KNSTRN HP1BP3 EIF4G2 SOAT1 CHURC1 BRIX1 MAP1B TYW3 RIMS3 STAU1 HMGB2 CTSB MAP4K4 LANCL1 SF1 CDK4 EXOC5 NSUN2 NARS2 MRPS16 RSU1 WTAP
ZNFX1 ARMC8 ALDH3A2 ATXN2 MTMR12 SFT2D3 CRIPT BTG2 STYX PPIL1 KCTD20 SAE1 TWF1 COX5A TOPBP1 SNRNP27 FEM1B MED20 CENPA SRPK1 CEP76 GNPNAT1 NSD3 NRAS PDSS1
AFG3L2 FKBP1A STXBP1 UBE4B TSPAN31 SREBF1 SIAH2 GSK3B SMCHD1 RPL5 ECHDC1 EIF4A3 C17orf58 TMEM230 TRIM5 GBE1 WDR48 SFXN1 UBE2B CYCS TIMP3 PTPN1 NEURL1B TNK2 PPP1R18
MPHOSPH9 OSTC TAF9 NUAK1 RBM4 MKLN1 ACTN1 ADH5 FOXN3 BECN1 ISCA2 ATRAID CTNNAL1 AHNAK2 R3HCC1L CTDSP2 ANKRD11 MAGEA1 SSRP1 TAOK1 DHX15 PHAX FTH1 GABARAPL2 PPHLN1
RBMX SKIL GTF2H1 SRP72 PPA1 NTAN1 ARPIN-AP3S2 MAP3K13 PGM1 RNF5 TOR1B GLB1 ARGLU1 SF3B1 TBL2 PIF1 TMEM106B TSPYL1 YIPF5 SLC35A2 GTF3C6 SLC38A2 RPL7A SETD5 DDX1
COASY MRPL53 PLXNA1 GNA13 WBP11 HIF1A NUDT19 PAPSS2 MZT1 B3GALT6 DPM1 RNF144A CDC6 MAP3K12 BTBD10 NFATC2IP CYFIP1 ACD MAP1LC3B CHERP EBNA1BP2 MYC SHQ1 SRF SDC2
LRRC37B GPX8 CENPO PTP4A2 MED28 VMA12 RHNO1 DNAJC30 DDX17 TCF7L1 CPSF7 VPS72 RPL7L1 CHD4 RSRC1 PTRHD1 PRNP APMAP FAM171A1 ATP1B1 LIN9 JPT1 MRPL19 BFAR SUB1
STAT6 SSBP3 PSMB5 DYNC1I2 YTHDF1 TGOLN2 CDKN1B DSTN NDN FAT1 STK38 USP32 PPCS CBX2 HNRNPU TRNT1 PHF20L1 PSMA2 TGFB2 NAP1L1 C8orf88 FHL2 CLPTM1L ZNF76 LARP1
PRKRA SOD1 SART3 SET HNRNPR AKR1B1 SF3A3 WDR82 UTP3 FTSJ1 RBM4B RBM14-RBM4 NAT10 SUMO4 ATP11A KLF3 GTF3A TMEM248 CPSF4 ARPC1A MRAS HACD3 TOMM20 DHX9 ALPK2
POTEF DDX46 DPY19L1 EMG1 PDCD2 MAIP1 WDR26 RNF44 RSAD1 UGP2 PSMD12 QRICH1 PDCD5 AGPAT5 ATP5PB PSRC1 RMDN1 CAP1 MRPL44 EIF5B PATL1 PBK FBXO42 ADGRD1 CDCA8
MTPN TPST2 SNX24 PFDN4 BLOC1S2 PARP1 RANBP2 PABPC1 ARIH2 RBM15B TIMM9 ADGRA3 PTGES3 TEAD1 ANXA5 MRGBP EID1 UBE2K STX16 GINM1 PFDN2 RAB11A LUC7L3 NDUFAF3 RNMT
RAD21 BZW1 TEAD2 SDHB URI1 GLYAT DHX35 SLC39A9 UBE2G1 RABGGTB SCHIP1 TUBD1 PEX2 SPCS3 RMP64 GNB1 TSC22D1 ZNF584 ADAM10 RPE FEZ2 PTTG1IP DNAL4 ADA RC3H2
MAGED1 THEM4 FXR1 LRR1 SMURF2 RNPS1 PLIN2 NUP107 SNRPC XTBD1 PNPO MAPK1 C14orf119 CMC2 FAM241A HMGXB3 VMP1 SUV39H1 USP46 CLTC MIGA2 PRKCA SMIM26 TSEN34 ELK4
KHDRBS1 UBE2E1 SERBP1 LAMP1 LDHD PALLD LMNB1 CHRAC1 STMP1 ARHGEF40 ZDHHC2 ENC1 CCDC77 CTR9 GTF2H2 PDIA4 RAB5IF FUNDC2 LZIC MTCH2 C12orf43 TIA1 ATF7IP ID1 PITHD1
SKP1 ANXA11 RNASE3 KLF10 COMMD9 PPP2CA DLC1 SEC14L1 ARMC10 TRIM32 MDC1 PTTG1 SVIP HDDC3 TBC1D14 PINK1 COMMD7 TFDP1 RAP1GDS1 EFCAB14 KRT80 CSNK1G3 MCFD2 CYB5A ADIPOR2
SETD7 DUS2 DCTN5 CBX1 NFKBIA UBE2V1 LETMD1 MRPL16 MAD2L1 CMTM8 CNOT1 PPP1CC PPP6R3 B9D2 SAMD4B CREBZF CRKL EIF2S1 PPME1 CRLF3 SRSF11 RBX1 TERF2 PPP1CB TSPAN5
MYH9 LRPPRC CTPS1 GRB2 PDS5A SPAG7 RND3 DUSP14 SLC39A10 SNRNP40 TMA16 MPV17 NBDY DCBLD2 MFN2 MDM2 CDK13 WSB2 SOX4 DCAF8 MTMR10 DNTTIP2 HDHD5 CKLF-CMTM1 BNIP2
SUGP2 TMEM97 ANP32B ALG1 PNPT1 UBE2O PHF10 AP3B1 GGCT LTAP1 PGM2 NUDT11 RUVBL1 FOXF2 GNAI3 CNDP2 MYADM POM121 DNAJB11 GMEB2 APEX2 CNOT11 DDX42 TTC31 PPFIA1
PIAS1 ITGB1 PHIP NDFIP1 DHPS METTL5 EAPP LGALS8 ETAA1 SRP14 YY1AP1 RFC5 TLCD3A BNIP3L TEFM SAYSD1 EIF1 RAB32 RAB4B POLGARF EPB41L3 PKNOX1 PRMT6 PCNA NASP
UBE2N VLDLR OGT ARIH1 PLAC8 R3HDM1 TMEM250 CWC25 LCMT2 ZNRF2 SSBP1 MDM4 CLPX CHKB EWSR1 ATP5PF HMGB1 ALCAM KMT2E NDUFB5 GNL3L GIT2 DHRSX HOXC10 FANCG
HOXA11 DDX52 UNK ZWINT RAD23B GNAS C4orf46 ZNF740 PNISR SH3BP4 CALM1 NUP62 PFDN1 ZWILCH ARL2BP TMEM14B SSU72 SND1 HNRNPK TASOR2 POLE4 TOMM40L TIMM8B RAD51 MIS18A
SPTY2D1 AUTS2 SAMHD1 CSTF3 MICU1 NDUFA12 VDAC2 GTF2B SCMH1 ANXA1 ABCF1 PFN2 FN1 UBE2A TYRO3 TOX4 CHTOP TMEM70 CCNI MRPS35 CYP26B1 CHAC1 TMEM50A LAPTM4A MED21
TROAP COG1 FBXL3 ZNF384 CMAS GSTM4 SLC25A33 IQCB1 CDC42SE1 TMEM192 UBR2 SGCE AEBP2 PEX11B RAB11FIP4 PPP4R2 ZNF473 ELOC SENP3 DCHS2 CKAP2L PDCD10 MAML1 ZC3H14 CITED2
WDR59 GOLPH3L CDKN2C TMEM39A PEX13 ZNF326 IKBKB WARS2 LANCL2 TSG101 UBXN2B TMEM87A MRPL15 UHRF1 TRIM7 SH3BGRL PRC1 MN1 UCP2 UBAP1 ZFAND6 RPS6KB1 TMEM33 GAR1 NCOR1
TNFRSF10B FKBP1B PPIA ATP1B3 ZFAND3 SDAD1 ITCH FAM168B LDHB THOC7 ZNF250 PDE6D NPHP4 ERLEC1 UBAC1 DHX36 PDZD8 PNN SENP5 SRFBP1 DHODH LONP2 VPS41 CENPW MFSD12
ETFA RNF10 ZNF766 ACTG1 RUVBL2 MYL12B HELZ KDM2B PPP2R5E ARMH3 NOL7 C1orf35 IMPA2 DBI SPCS2 SRD5A1 THRA FERMT2 ZNF644 AOX1 HMGA2 GCFC2 UBE2D1 SUN2 NAF1

Link: https://pubchem.ncbi.nlm.nih.gov/compound/60871
